Organism: Homo sapiens
Source: Enrichr library RNAseq Automatic GEO Signatures Human
Set type: genes differentially expressed between conditions of a GEO RNA-seq study

Up-regulated or higher (250):
SELP, CTSL, TPST2, ITGB3, AKR1C3, MYRF, SLC6A3, EPHA4, NDRG1, MUC5AC, CREB3, SLC14A1, EML1, INSR, UCN2, SCUBE1, PDE2A, ACKR1, LFNG, GNAZ, TSPAN11, GSN, ATP2B4, CD55, IGSF9B,
CFTR, PRB4, NDRG4, BTC, PLEKHA6, CD52, CYYR1, MX1, C10orf105, ZDHHC11B, GRIP2, IL1R1, IGF2, MUC12, ITGA3, LCN10, FAM107A, CORO2A, MEDAG, DDIT4, ORAI3, USH1C, GPR162, ABI3BP, PTAFR,
SPRYD3, PTGIS, ITGAX, MALL, CPE, LPCAT4, APOL1, ITGA5, TMOD1, MRAS, CD34, SOX10, RASA4, ACKR3, EHBP1L1, TRH, NIPAL3, ART4, UCP2, AQP3, PTPRM, KLF4, DMTN, DGKA, ATP8B2,
DUSP5, LHX6, ADAMTS1, PLAT, THBD, WDFY4, LCN2, PCDH1, DNASE1L1, CYP1B1, NHSL3, SLC7A8, CALML4, TNS1, PLPP3, CPAMD8, CRNN, TBC1D3L, MGP, ACP5, ST8SIA6, P2RY2, TIMP1, TMEM164, NFKBIA,
VCAN, CEMIP, NGEF, PTGS1, IL18BP, TIMP2, LMO7, RAB11A, LCN6, TNXB, LYNX1, ENDOD1, TMEM100, FBLN2, HSPA12B, TMBIM1, NFE2, FGR, CD82, FA2H, SYT2, PRELP, SEMA6A, TSPAN9, LRRFIP1,
FBN1, TMEM198B, MAPK13, OAS1, NYNRIN, BHLHE40, CLCN2, CALCRL, CCDC69, PI16, C1QTNF6, RAC2, ZNF365, SLC39A11, LPAR5, SHISAL1, KLF3, AQP1, HEG1, ST6GALNAC1, CBFA2T3, ITGA9, MEOX1, TCN2, SULF2,
LAPTM5, MKNK2, PTHLH, PRUNE2, CDON, KRT13, SYNC, RNASE1, HYAL1, COL5A1, QPCT, ZMIZ1, DSP, VSIR, MPZL2, CLIC2, ADAM19, PLCB3, SLC17A5, SORL1, CEACAM1, CRISPLD2, HR, ENTREP1, ASS1,
FLT1, TANC1, SLC46A3, SLCO2A1, PPARGC1B, COL6A1, MPZL3, MN1, HYAL2, S100A4, CMKLR1, KCNJ12, LIMS2, CDH23, FXYD6, CASKIN2, LGALS9, TEK, ATG9B, TIMP3, SPINK5, ADCY4, SPOCK2, ABCG1, SLC48A1,
JPH4, SFRP1, BMPER, RP11-216L13.16, NFATC2, ITGB4, FHDC1, CDH11, CCN3, PTPRG, PLCD3, LRRC15, SEMA3F, NUAK1, MYO7A, ICAM1, CD68, CAT, COL17A1, VEGFA, HTRA3, LRP1, STC1, KCNMA1, KLF8,
NPR1, PCDH12, ECM1, PLEKHO2, PTPRJ, COL2A1, L1CAM, APLNR, TXNIP, TMEM273, EPAS1, ATP2A3, SLC16A2, NOS3, ITPR3, GALNT12, PRICKLE4, PLA1A, PMP22, MYLK, LMLN, ZMIZ2, GPX3, PTPRS, CALCOCO1

Down-regulated or lower (250):
ACE, ACSM3, ACTB, ADGRF5, AK5, ANGPT2, APEH, APLN, ARHGAP28, ARHGDIA, ARHGEF17, ARL6IP1, ASF1B, ASNS, AURKB, BASP1, BCAT2, BIRC5, BNIP3, BOP1, BRCA1, BUB1, C19orf48P, C4orf46, CAD,
CARS2, CBS, CCL14, CCNA2, CCNB1, CCNB2, CCND1, CCNF, CDC20, CDC42EP1, CDC45, CDC6, CDCA2, CDCA3, CDCA5, CDCA8, CDK1, CDKN3, CDT1, CENPM, CENPO, CENPW, CHAF1A, CHTF18, CIP2A,
CKS1B, CPAP, CSGALNACT1, CSPG4P11, CTD-2132N18.3, CTNNBIP1, CXCL8, CXCR4, DBNDD1, DEPP1, DNAJC9, DNMT1, DPH2, DPYSL4, DTL, DTYMK, DUSP6, DUT, E2F1, EBNA1BP2, EIF2S2, EIF4EBP1, ESPL1, F2RL1, FABP4,
FABP5, FABP5P7, FAM43A, FANCA, FANCE, FEN1, FJX1, FLOT1, FOXM1, FRMD4A, FRMD5, FSD1, GBGT1, GINS1, GINS2, GINS4, GMFB, GPRIN1, GTSE1, H2AX, H2AZ1, HDGF, HJURP, HLX, HMGB2,
HMGN2, HNRNPM, HYI, INCENP, IRAK1, JUN, KIF11, KIF18B, KIF22, KIF23, KIF2C, KIF4A, KIFC1, KIT, KLF2, LIMD2, LMNB1, LMNB2, LY6K, MAD2L1, MAP3K3, MARCKS, MCM2, MCM3, MCM4,
MCM5, MCM6, MCM7, MED22, MELK, MFNG, MICAL1, MLLT1, MMP1, MMP10, MOB3A, MSMP, MT2A, MTHFD2, MYADM, MYBL2, MYC, MYEOV, MYO1B, N4BP3, NCAPD2, NCAPD3, NCAPH, NELFCD, NES,
NHSL1, NME4, NR2F1, NRP1, NT5DC2, NUDT4, NUF2, NUSAP1, ODC1, P4HA3, PAICS, PCNA, PDE3A, PDE4B, PEG10, PFAS, PHF19, PHGDH, PIM3, PIMREG, PKMYT1, PLK1, PLK4, POLD2, POLR1G,
POU2F2, PREX1, PSAT1, PSEN2, PSRC1, PTTG1, PTX3, RAC3, RACGAP1, RAN, RANGAP1, RASSF2, RBM38, RCC1, RECQL4, RFC3, RHOB, RNASEH2A, RP11-542C16.2, RP11-568K15.1, RP11-673C5.1, RPL22L1, RPL34, RRM2, SAPCD2,
SCMH1, SCN5A, SDC3, SH3BP4, SHANK1, SHCBP1, SKA3, SLC17A9, SLC19A1, SLC1A4, SLC25A10, SLC2A4RG, SLC75A1, SLC7A5, SMS, SPAG5, SPC24, SPTBN2, SRM, STARD3NL, TACC3, TCF19, TCF7L1, TCOF1, TEDC2,
TFPI2, TGFB1I1, THRA, TIPE3, TK1, TLN1, TMEM171, TMEM201, TOP1MT, TP53I11, TRAP1, TRBC2, TRIP13, TROAP, TSPAN13, TTLL12, TUBA1B, TUBA1C, TUBB4B, TYMS, UBE2C, UHRF1, WDR62, WDR76, ZWINT

Gene set: Klf4 Overexpression Umbilical Vein GSE90982 1
Study: GSE90982
